# GSE175920_4_v_3_nmda_mouse

Organism: Mus musculus (genes given as human orthologs)
Source: Harmonizome dataset RummaGEO Drug Perturbation Signatures
Set type: drug perturbation
Association: gene-drug perturbation associations by differential expression of gene following drug perturbation
Measurement: gene expression by RNA-seq

gfp control strain c57bl/6 saline primary cortical neuron culture vs glun3a bic1h strain c57bl/6 bicuculine primary cortical neuron culture (RummaGEO, )

Increased expression (186):
ADAMTS1, ARC, ARF4, ARIH2, ARL4D, ARL5B, ASCL1, ATF3, ATF4, B3GALT2, B4GALT1, BMP2, BTG1, BTG2, BTG3, C11orf96, CBX4, CBX8, CCN1, CCNL1, CCNO, CDKN1B, CEBPB, CENPL, CHKA,
CITED2, COQ10B, CSRNP1, CWC25, DDX3X, DDX5, DIPK2A, DNAJB1, DNAJB4, DNAJB9, DUSP1, DUSP5, DUSP6, EGR1, EGR2, EGR3, EGR4, EIF5A, EMD, ERF, ERRFI1, ESYT1, FBXO33, FGF5, FLRT3,
FNBP1L, FOS, FOSB, FOSL1, FOXG1, GADD45B, GADD45G, GCNT4, GLA, GMPPB, GPR171, GPR19, GRIN3A, GRXCR2, H3-3B, HIC1, HMGCR, HNRNPA2B1, HOMER1, HSPA14, HTR3B, IER2, IER5, IFRD1, IMPDH2,
INSIG1, IRF2BP2, IRF2BPL, IRS2, JUN, JUNB, JUND, KCNJ2, KDM6B, KIF1B, KLF16, KLF4, KLF5, KLF6, LENG8, LHX5, LMBR1L, LRRC4, LRRTM1, LURAP1L, LYSMD3, MAFF, MAFK, MAGEL2, MCL1,
MEX3B, MIDEAS, MIDN, MKNK2, MSANTD7, NAP1L5, NEDD9, NEFL, NEUROD6, NFIL3, NFKBID, NFKBIZ, NOCT, NOP53, NPAS4, NPPC, NR4A1, NR4A2, NR4A3, OMG, OTUD1, OVCA2, PCDH8, PEG10, PER1,
PIM3, PLK2, PLK3, PMAIP1, PNN, PNRC1, PPP1R10, PPP1R15A, PPP1R15B, PTBP1, PTGS2, PTMA, RASGEF1B, RASL11A, RASSF1, RBM3, RGS16, RGS2, RGS4, RND3, RPL22L1, RPS27A, RTL5, SAP18, SDCBP,
SERTAD2, SERTAD3, SGK1, SHISA2, SIAH2, SIK1, SLC16A1, SLC20A1, SLC2A3, SLC38A6, SNU13, SNX18, SOX4, SOX9, SPRY2, SPTY2D1, SRF, STIL, TAF13, TAF7, TAL1, TINF2, TIPARP, TOB1, TOPORS,
TRA2B, TRIB1, TSC22D1, TSC22D2, TSKU, TXNDC11, ZBTB10, ZFAND5, ZNF184, ZNF281, ZNF622

Decreased expression (45):
CBX2, CCDC71, CCNJ, CHAMP1, CSTF2T, DLL1, DYRK3, EXO5, EXOC8, GRM7, IER5L, KCNK10, KLF10, LIG4, MAP10, MRGBP, PARD6B, PRKAA1, RBAK, RBM5, SFPQ, SLC30A1, SPRTN, TIGD5, YOD1,
ZBED4, ZBTB26, ZBTB39, ZBTB43, ZKSCAN4, ZNF12, ZNF280B, ZNF319, ZNF329, ZNF394, ZNF518A, ZNF518B, ZNF606, ZNF646, ZNF689, ZNF786, ZNF8, ZNF839, ZSCAN2, ZSWIM6

Study: GSE175920
Link: https://rummageo.com/term-search?q=GSE175920
